TXK
Homo sapiens, Harmonizome dataset LINCS L1000 CMAP CRISPR Knockout Consensus Signatures

TXK tyrosine kinase.  (NCBI Entrez Gene Database, 7294)

Link: https://ncbi.nlm.nih.gov/gene/7294
Set type: gene perturbation
Association: gene-gene associations by differential expression of gene A following perturbation of gene B
Measurement: gene expression by L1000 assay

Increased expression (250):
KRT5, CCN2, GSTP1, PUF60, BHLHE41, MAL, KRT14, KRT7, ADD3, IFRD2, ID1, SCNN1A, SLPI, TACSTD2, S100A8, TBC1D31, XPO7, SDC1, DEPP1, KRT15, MYH10, GJA1, SIRT3, ID3, SRC,
BGN, TNFSF10, TM4SF1, GRB7, PEG10, LAMP3, BBOX1, TRIM29, ID4, GPX1, INAVA, TFPI2, SPAG16, COG7, HLA-DQA1, CYP4B1, S100A2, IGLL1, LPAR6, EPS8L2, CASP10, GPX3, KRT6A, NSDHL, COBLL1,
ITGA6, AHCY, H1-10, KRT17, ABLIM1, MZB1, PXDN, KLF6, CXCL14, SORBS3, TIMP3, AHNAK2, CLCA2, FN1, MMP10, UCHL1, FOLR1, JAG2, CRYAB, CAST, CEMIP, FBLN2, POU2AF1, CXADR, PRUNE2,
KAZN, NDN, AQP3, NVL, POU4F1, RIPK4, BCAT1, SCGB1A1, MCAM, SPARC, CSGALNACT1, ADM, IPO7, LAMB3, TCEA1, TADA2A, PITX1, KLK5, KRT81, HES1, ZSCAN18, UBAP2, KRT6B, GMDS, DNTT,
EFEMP1, FZD5, ELF3, COL4A6, AEBP1, TXNDC9, CTSZ, NR0B1, DHCR24, CX3CL1, AKR1C2, MSLN, SERPINB9, BMP2, KHDRBS3, KRT16, ARMCX2, PPL, RCBTB2, ALDH1A1, P3H2, SIK1, EXT1, SEMA3B, ST6GAL1,
YBX3, CDC42, MME, MT1X, PSAP, LOX, NBL1, ALDH2, PIN1, PEBP1, CALML3, GAS6, FAIM, TUBA4A, FCGBP, HMGCS1, NDRG4, ZFP36L2, HMGA1, RFNG, NFIB, AKR1C1, PIM1, GABRP, MALL,
ALDH5A1, GIMAP6, COPS7A, COL18A1, MUC16, CHEK1, EAF2, AKR1B1, TCTA, MDFIC, CASP1, SLC25A6, ASRGL1, MEN1, PRKD2, LIG1, NPR1, LHFPL6, COL11A1, DDR2, AXL, ZNF544, GIMAP4, FZD4, PLK1,
INHBA, FERMT1, NOTCH1, SPON1, KLK10, DYNC2H1, ZBED2, HLA-B, ANOS1, PRMT1, PLXNB1, PPP1R15A, FGFR3, NPY, TCEAL9, NQO1, SCRIB, CTDSPL, BOP1, DOK5, RUVBL2, SGCE, DMAC2L, LRP4, NCK1,
DIPK1A, RGCC, EEF1D, SLC39A4, ATF4, TGFBR3, ETHE1, FAM171A1, AFP, DEFB1, CLIC5, COMP, ITM2C, OGFOD1, JAG1, RPS14P3, TNFRSF17, CAV1, DPEP1, DPP4, MARCKS, ATP5MC3, SMCO4, CSTA, FMO2,
EIF3K, GATD3, ARHGEF10, SIRT5, CHKB, PGLS, SIGMAR1, GNPTAB, NINL, BACE2, NDNF, FXYD2, FOXC1, SCEL, GRP, MT1H, CYP24A1, FGFR1, LGALS9, ADGRG6, NOX4, PIH1D1, VPREB1, AGPS, MIA

Decreased expression (248):
TFF3, TCN1, TMEM158, HSPB8, GATM, ACSL1, SAMSN1, TFF1, PDGFC, ANXA6, GPR37, PHACTR2, CNR1, PCLAF, GRIA2, NIBAN1, GBA1LP, SLC38A1, AGR2, SLC20A1, MAP7, MBL2, NIT1, CST3, ANO1,
AREG, FXYD3, GOLM1, MLPH, SPINK1, SLC2A10, CST7, CREM, NOTCH2, HMGCS2, TPSAB1, ENC1, ATP8A1, TPD52L1, PMP22, AMIGO2, PCSK6, S100P, CCL4, IER5, TSPAN5, TPBG, QSOX1, RPS6KA5, GALNT12,
PLOD2, ITGAM, SYT1, NAV3, TIMP1, PCNA, FUCA1, F12, RHOB, DHRS2, EGR3, PHLDA1, GALNT7, HSD17B6, SUPV3L1, TARP, SATB2, UGT2B15, ATP8B4, FEZ2, ENPP4, APMAP, HAUS3, ARG1, DMXL2,
FBXL5, QKI, IFI6, PRC1, FCER1G, PLCB1, IFI27, PLEK, NOTCH2NLA, TYROBP, PIP4K2A, EEF1A2, GPM6A, NPTN, DNAJA3, COL15A1, CCNB1, RNASE1, DCPH1, CPA3, TENT5A, H2AZ1, ENOPH1, TASOR2, CYP2C8,
ISG15, GPR183, IDS, TSC22D2, CDK17, PPM1D, CYP2C9, SIKE1, SLC39A6, AFG2B, BTBD3, SH3BGRL, ABAT, PPARG, ACTC1, C3AR1, KCTD5, RAD51C, C4BPB, PRDX2, TMSB15A, PPIC, NUSAP1, BAG2, GRB14,
PFDN2, MYBL1, ZBTB18, ATXN1, ARID4B, IGFBP4, DYNLT1, KIF5B, MS4A6A, RAMP1, ENPEP, ADAM9, FGF13, TSPAN13, TDO2, CTSG, MAF, GYG1, ANXA10, PDE8A, LYST, PPP3CA, MS4A3, COX17, CRP,
CAPN6, GREB1, MAGEA3, TXNL4B, HOXA10, CEP170, TRIM37, UGT2B28, SERPINA3, LRRC17, RBPJ, PPA2, MMP9, SLCO4A1, RPS6KB1, CLDND1, CANT1, EVI2A, ARL6IP5, PLPP1, MIR22HG, CXCL13, PHTF2, ZWINT, RNF130,
ATG3, RNF13, TBC1D30, CENPU, BCL6, SCGB2A2, FOXD1, TLK2, SMPDL3A, HOXA11, MYH11, PGCKA1, GALNT10, CHSY1, REEP5, RTN2, TPST2, FASTKD3, ADAM8, EMP3, FNDC3B, SCARB2, C1orf115, PTP4A1, EDEM3,
CNN1, MYO1F, C4BPA, SH3BP4, MGAT2, RCHY1, FCGR2A, NPTX2, RAD23B, PI4KB, GATA6, MMP19, FMO3, MICAL2, SNAP25, GNA14, SMG8, GLRX2, AVL9, ADO, SPTSSA, MAPK1, CKS2, MAP2K1, ITGA5,
BRD2, TMED5, TENT4A, SEC24D, SDC2, PDLIM5, FAM3C, RC3H2, UAP1, CFHR2, CCNG2, CEACAM6, SLC38A2, UGT2B4, ANKMY2, RACGAP1, F13A1, GCA, TBL1X, CLPX, SEPHS2, SHROOM2, NRGN
